Silenced gene: MRPL51
Species: Homo sapiens
Database: CM4AI KOLF21J CRISPRi Gene Perturbation Atlas, Harmonizome

Up-regulated genes (280):
EPHA1, FRMPD1, NR1I3, REELD1, SAG, GARIN1A, EPM2AIP1, KXD1, TRIM52, SYTL5, MRPL24, SERPINB5, INKA1, PIP4K2C, LST1, ERICH4, ASB17, ADAMTS4, TNFSF15, RHOJ, ZC3H11B, PDILT, BCL2A1, PNLDC1, COL6A5,
PRKCQ, LHX3, RINT1, EMC1, EFEMP2, WDPCP, INCA1, TIMP4, IGFL2, SEPTIN6, PAGE2B, GNGT2, BDKRB1, TNR, C3orf80, MAP3K7CL, TRPM8, ALPK2, SOCS2, IRX5, SIGLEC15, AADACL3, ZBTB12, CFAP299, FAM9C,
STARD6, ETV3L, RSPO1, MRGPRF, PFN4, GPR52, MS4A15, NEURL1, C8orf74, RSPH1, PRSS54, ACADL, HIP1R, PIM3, APBB1IP, APOD, DUSP2, HBZ, ASPSCR1, PMFBP1, H2BW1, WWP2, ZNF365, EQTN, SLX1B,
MUCL3, SERPINI2, HABP2, ASCL1, ART4, ALOX15B, MAPRE1, TSPAN19, C1orf185, TRIM46, SPINT4, PCDHA7, GALR2, PLAAT4, AADACL4, RNASET2, MANF, LRRC73, PHLPP1, GJC2, RNF113B, ZNF275, ACTL10, TNMD, HJV,
UBA7, MMP20, CELA2B, TRPV5, MTX1, ADGRG1, SLC13A5, SLFN11, CLGN, PRPH, GGT5, IFIT1, BTNL9, GLTPD2, CFAP107, RBP4, PDE7B, KCTD4, MITF, PGAM2, SLC44A2, MIXL1, ALOX5AP, CEMP1, ZAR1L,
OR56B2, SOSTDC1, PCDHGA4, ZNHIT6, PLEKHD1, NMUR1, TMEM52B, CCDC126, MOSPD3, ATXN7L2, ZKSCAN7, DHX8, MOS, SLC31A1, BTBD3, CHST10, C16orf54, SVOP, CLDN5, TAS1R3, EPCIP, SPIN4, SLITRK1, MAGED1, TBX10,
CFAP157, AGAP5, APOBEC3A, OR51I2, PLEKHG7, PHOSPHO1, ARL10, XK, EFCAB9, MAMDC4, CXCL1, WDCP, A3GALT2, GC, H3-7, FCRL5, PTP4A1, TBC1D28, SGCG, MYEOV, STX11, SIGLEC9, ZNF593OS, PAQR6, PCDHB7,
DYNC2I1, ARCN1, FPR3, GNG13, CCER2, DNAJC16, EDN1, BSND, DHTKD1, C9, MYOF, FAM167A, LAIR1, LVRN, C10orf105, CHMP4C, SPATA31G1, DTD2, TPH1, IGSF22, SLC32A1, MTMR8, HRCT1, CEBPE, ATP13A4,
FAM90A11, AGAP4, IMPG2, H1-8, APMAP, PMEL, CCDC169, HSPB6, ACP4, ZNF843, MOGS, SMC5, SSTR5, EMC2, GNAT3, SATB1, SLCO1C1, C13orf46, CRHBP, OSTN, SLC17A1, SH3TC1, PDIA2, FOXA1, SDSL,
LRRC32, PTH, SPMAP2L, CCNI2, HLA-G, COG7, LOC124901449, ACTR5, SFPQ, P2RY8, GIPC3, GBP3, ZNF555, GLRA1, SLC26A1, TEX29, IP6K3, C11orf91, SPRR2F, NFAM1, ATP13A3, ZAN, PCDHGA7, LRRC38, FAM228A,
DUOX2, HPX, CDH11, LRFN3, LOX, SIM2, GJA5, GRID2, USP46, TRAF5, SNX20, CLEC1B, PCDHGB4, FCER1G, FOLH1, SPHKAP, BAHCC1, NECTIN4, MS4A4A, SPTY2D1, FZD1, ADD3, ERC2, ARL5C, SMPD3,
PRAP1, LCN15, AKAP14, CATSPERD, CELF3
